Organism: Homo sapiens
Source: Enrichr library LINCS L1000 CRISPR KO Consensus Sigs
Set type: genes differentially expressed after knockdown, knockout, mutation or overexpression of the named gene
Resource: https://maayanlab.cloud/sigcom-lincs/#/Download

Up-regulated or higher (248):
PIK3R1, AKAP7, ZNF274, TF, ARPC3, RGS10, IFITM1, ACP6, FCN1, SOSTDC1, P4HA1, PRUNE2, HSDL2, MAN1C1, SDHD, ALDH1A2, GPM6A, CFAP20, RFC2, KLRB1, CLIC1, NEBL, EXPH5, S100A9, NRGN,
SLC4A4, OPHN1, DNTT, MAL, PSD3, PRKD3, LEFTY1, PCP4, SLC5A6, CTSS, SPAG16, MUC16, FTO, SCD5, FAM171A1, TCTN1, PRKACB, CRABP1, NME5, ASCL1, IFITM2, USP14, P2RX5, ERAP2, INSIG1,
TFPI2, ANXA6, TRPS1, FABP7, DSCC1, PELI1, IDH2, SIGIRR, VCAN, NR1D2, HS2ST1, ZNF652, DIPK1A, LGALS1, HEY1, SSBP2, CYP1A2, LACTB2, RGS4, PCSK1N, SPA17, PROM1, ACTG2, CPM, FJX1,
GINS2, SCRG1, HGSNAT, GABRP, CDC20, TXN, PAMR1, SPINK2, CXCL5, ENO1, IL10RB, PDGFRA, BCL2A1, MMP12, OGDHL, RARRES1, PNMA8A, PLLP, CLDN10, GPSM3, LY75, PTPRN2, LMNB1, PRR7, HIP1,
CXADR, BAMBI, TXNIP, IL13RA2, LCK, MMP7, GSTM3, FCGBP, PLIN2, PRAME, PPP1CB, B4GALT6, ZIC1, AK5, PRKAR2B, PRPF4, NRIP3, LYVE1, FEZ1, FHL1, DNPH1, ARRB2, RBP4, LCN2, SLC3A1,
MAP7, PIMREG, S100A4, NT5E, FOXG1, GYPC, OAT, MIF, AOC1, GNAL, GSTA4, FXYD5, NDFIP1, CLEC11A, FAR2, MFAP3L, CYB5R2, CRYM, CXCL12, ZNF329, TSPO, TMEM231, KCNJ15, TIMM22, ISOC1,
TKT, PLK1, MMD, DHRS3, CD52, SLC2A3, EFHC2, TCF7, COMMD8, AK4, SLC39A8, ZW10, SRPX, TRIP13, S100B, LAPTM5, GPM6B, POLE3, CNR1, CHI3L1, S100A12, HACD1, SDC2, DCUN1D4, DAB2,
ADD3, ZNF264, EMX2, GTPBP8, LYN, CPQ, SFRP1, ENC1, MGP, CLDN3, ALOX5AP, CYBA, PTTG1, PRKACA, PCOLCE, OLFM4, DPYD, PER2, SMARCD2, PXMP2, PRSS21, BAX, THYN1, S100A8, SCGB2A1,
MLF1, TREM1, SNX7, PLP1, RAB27A, SLC26A2, POLR2L, PHGDH, CXCL8, TNFAIP3, EPCAM, PECR, HPF1, CD302, ADAT1, CCNG1, CD300A, PTX3, CXCL14, CXCR4, TYRP1, DHFR, CD59, MAGI2, SNCA,
NDP, SYNM, SOX10, ITM2A, APOD, LY6E, FBP1, NCALD, NQO1, TMEM158, CHRDL1, CFI, NFAT5, MOXD1, TUBA1A, ABHD11, CLC, ASRGL1, OXCT1, SRGN, ANXA1, TMEM47, WWTR1

Down-regulated or lower (238):
SMG7, PPP1R10, LAMB3, TMPRSS11E, BRD4, MYO1B, UPF2, ODC1, TXLNA, SCEL, KRT13, TMEM135, TPD52, PRPF3, WDR7, TIPARP, KLC1, WDR13, NEO1, ATF7IP, VWF, RGS5, JCHAIN, OXSR1, NXN,
INSR, CLDN1, MICAL2, SERPINB7, ANKRD10, ATP6V1C1, PLXNC1, TPSAB1, PNOC, ACKR1, DEPP1, PLEKHM2, CA2, MMP13, PCDH17, TSPAN8, HSPA1A, CCND1, SIK1, DNAJC2, KRT6B, RBM5, CXCL2, CCNL2, CD93,
CFB, RERE, PDGFC, NPC1, CNN3, TYMP, COL15A1, RAMP3, AIM2, SLC30A1, TNFRSF12A, SPRR1A, ESF1, ARHGAP29, RELB, PPL, PNN, HSPH1, DGKD, MTA1, TRIP12, CPE, HSPA9, PMAIP1, SELP,
MARF1, MTX2, SPEN, SPARCL1, SYNPO, INPP4B, FIS1, SPTBN1, TGM1, JUNB, PARP12, MYC, LOXL1, ENTPD1, IGF1R, MALL, SPRR1B, TIMM13, IRS1, KRT16, CD55, ZBTB17, MAN2A1, PLVAP, KRT6A,
GAB2, CXCL10, RBM39, LRRC15, ARG2, GLUL, SLC7A8, AP2B1, FOSL2, NR4A1, BTG2, FGG, EPHA2, BMP2, APOLD1, LUM, KIF1B, FBLN1, INHBB, OLFML2A, CDKN1A, TBC1D9, SLC39A6, STC2, BCAM,
FUT1, PEG10, IGHMBP2, AKAP17A, PILRB, IL1RN, TRIO, RALB, ITGA6, EIF4G3, ERBB3, KLK10, CXCL13, DDX3X, ADIRF, ARNT2, KHNYN, AEBP1, HECA, IRS2, SUSD6, PUM3, THBD, CD40, CAV2,
SLC16A1, AMOTL2, ASNS, SOX11, AP3D1, STIP1, IGF2R, GATA6, SLC39A14, CEBPZ, CKM, AKAP8L, ZBED2, KRT14, PLXNB2, PPP4R3A, OPN3, EZR, AKAP9, GRWD1, UGCG, RHCG, GOLGB1, EIF5, TCF4,
GPRC5A, SEMA3B, IRAK1, DOCK9, ELL2, NOP2, GADD45A, FSTL3, DNAJA3, RHOD, RREB1, CXCL11, SLC19A2, SLC7A5, GSTA1, IDH3A, MCL1, SH3BP4, KDM6A, MAP4K4, BIK, MXRA5, AKR1B10, CREB3L2, CLU,
RAB38, ABLIM3, SULT1C2, GOLGA4, S100A2, CCL19, HSPB8, TNFSF10, IFI27, ZBTB35, CDC34, BST2, TPP2, DUSP5, YY1AP1, FABP4, AMDHD2, CYTH1, SPINK1, TIMM17B, ATG101, OGT, PLA2G4A, TNS3, CRCT1,
RBM47, PPP1R15A, CXCL9, KRT17, EIF5B, YME1L1, MYO1D, ORC1, HMGCS1, LIF, SPRR2B, TGFBR2, DNAJB2

Set: CYP51A1
